# CPC002 HA1E 6H-su 4312-10.0

Organism: Homo sapiens
Source: Enrichr library LINCS L1000 Chem Pert
Set type: genes differentially expressed after treatment with a drug or compound
Resource: https://clue.io/

Up-regulated or higher (118):
- DYNLT3 (dynein light chain Tctex-type 3)
- KIF22 (kinesin family member 22)
- IGHMBP2 (immunoglobulin mu DNA binding protein 2)
- IL16 (interleukin 16)
- PPP1CA (protein phosphatase 1 catalytic subunit alpha)
- ADAP1 (ArfGAP with dual PH domains 1)
- ITCH (itchy E3 ubiquitin protein ligase)
- ENTREP3 (endosomal transmembrane epsin interactor 3)
- HTR3A (5-hydroxytryptamine receptor 3A)
- YME1L1 (YME1 like 1 ATPase)
- MTMR7 (myotubularin related protein 7)
- CERK (ceramide kinase)
- MLEC (malectin)
- PRPF18 (pre-mRNA processing factor 18)
- KIF18B (kinesin family member 18B)
- GMFB (glia maturation factor beta)
- PRKCI (protein kinase C iota)
- KAT8 (lysine acetyltransferase 8)
- SFRP1 (secreted frizzled related protein 1)
- NBR1 (NBR1 autophagy cargo receptor)
- PHKA1 (phosphorylase kinase regulatory subunit alpha 1)
- NSDHL (NAD(P) dependent 3-beta-hydroxysteroid dehydrogenase NSDHL)
- HUNK (hormonally up-regulated Neu-associated kinase)
- NCAPD2 (non-SMC condensin I complex subunit D2)
- ITM2B (integral membrane protein 2B)
- JMJD7 (jumonji domain containing 7)
- IMPG1 (interphotoreceptor matrix proteoglycan 1)
- CXCR4 (C-X-C motif chemokine receptor 4)
- GRIK1 (glutamate ionotropic receptor kainate type subunit 1)
- PRPF4 (pre-mRNA splicing tri-snRNP complex factor PRPF4)
- DNMT1 (DNA methyltransferase 1)
- ASAP2 (ArfGAP with SH3 domain, ankyrin repeat and PH domain 2)
- SLC25A13 (solute carrier family 25 member 13)
- IGFALS (insulin like growth factor binding protein acid labile subunit)
- MARS1 (methionyl-tRNA synthetase 1)
- NCR3 (natural cytotoxicity triggering receptor 3)
- CACNA1I (calcium voltage-gated channel subunit alpha1 I)
- CPD (carboxypeptidase D)
- CYP2E1 (cytochrome P450 family 2 subfamily E member 1)
- DECR2 (2,4-dienoyl-CoA reductase 2)
- EPHX2 (epoxide hydrolase 2)
- ULK2 (unc-51 like autophagy activating kinase 2)
- TAPBPL (TAP binding protein like)
- DICER1 (dicer 1, ribonuclease III)
- KNG1 (kininogen 1)
- TANK (TRAF family member associated NFKB activator)
- NFKBIB (NFKB inhibitor beta)
- HACL2 (2-hydroxyacyl-CoA lyase 2)
- CEBPZ (CCAAT enhancer binding protein zeta)
- TBPL1 (TATA-box binding protein like 1)
- IDS (iduronate 2-sulfatase)
- LRP3 (LDL receptor related protein 3)
- JAG2 (jagged canonical Notch ligand 2)
- CTNNAL1 (catenin alpha like 1)
- UBR7 (ubiquitin protein ligase E3 component n-recognin 7)
- REEP4 (receptor accessory protein 4)
- TXNRD1 (thioredoxin reductase 1)
- TJAP1 (tight junction associated protein 1)
- CAPRIN1 (cell cycle associated protein 1)
- NPTN (neuroplastin)
- SIGLEC8 (sialic acid binding Ig like lectin 8)
- MEIS3P1 (Meis homeobox 3 pseudogene 1)
- EID1 (EP300 interacting inhibitor of differentiation 1)
- KLHL9 (kelch like family member 9)
- C2CD2L (C2CD2 like)
- NPHP4 (nephrocystin 4)
- KDM6A (lysine demethylase 6A)
- IQCH (IQ motif containing H)
- IFT122 (intraflagellar transport 122)
- JCHAIN (joining chain of multimeric IgA and IgM)
- MPP3 (MAGUK p55 scaffold protein 3)
- PTPN21 (protein tyrosine phosphatase non-receptor type 21)
- WNT7A (Wnt family member 7A)
- IGHM (immunoglobulin heavy constant mu)
- USP15 (ubiquitin specific peptidase 15)
- GNA15 (G protein subunit alpha 15)
- PLCE1 (phospholipase C epsilon 1)
- PDE4DIP (phosphodiesterase 4D interacting protein)
- TRAM2 (translocation associated membrane protein 2)
- RRAGA (Ras related GTP binding A)
- CEP76 (centrosomal protein 76)
- PRAF2 (PRA1 domain family member 2)
- PKLR (pyruvate kinase L/R)
- TAFAZZIN (tafazzin, phospholipid-lysophospholipid transacylase)
- PTMA (prothymosin alpha)
- SPICE1 (spindle and centriole associated protein 1)
- NASP (nuclear autoantigenic sperm protein)
- PHC1 (polyhomeotic homolog 1)
- PLXNB2 (plexin B2)
- TBC1D1 (TBC1 domain family member 1)
- CEND1 (cell cycle exit and neuronal differentiation 1)
- FBXO9 (F-box protein 9)
- NR4A3 (nuclear receptor subfamily 4 group A member 3)
- NRXN2 (neurexin 2)
- MYCBP2 (MYC binding protein 2)
- CRYGB (crystallin gamma B)
- KDELR2 (KDEL endoplasmic reticulum protein retention receptor 2)
- WSB2 (WD repeat and SOCS box containing 2)
- MSX1 (msh homeobox 1)
- MPZL1 (myelin protein zero like 1)
- CBLL1 (Cbl proto-oncogene like 1)
- CHAC1 (ChaC glutathione specific gamma-glutamylcyclotransferase 1)
- MT1G (metallothionein 1G)
- TCF12 (transcription factor 12)
- SOX11 (SRY-box transcription factor 11)
- IDUA (alpha-L-iduronidase)
- SEC63 (SEC63 protein translocation regulator)
- SMC3 (structural maintenance of chromosomes 3)
- KCNJ5 (potassium inwardly rectifying channel subfamily J member 5)
- BCKDHB (branched chain keto acid dehydrogenase E1 subunit beta)
- TCP11L1 (t-complex 11 like 1)
- NSMAF (neutral sphingomyelinase activation associated factor)
- RELB (RELB proto-oncogene, NF-kB subunit)
- AKR1C3 (aldo-keto reductase family 1 member C3)
- RREB1 (ras responsive element binding protein 1)
- NPEPL1 (aminopeptidase like 1)
- RPA1 (replication protein A1)
- MAP2K2 (mitogen-activated protein kinase kinase 2)

Down-regulated or lower (64):
- PRKAR1B (protein kinase cAMP-dependent type I regulatory subunit beta)
- ASMT (acetylserotonin O-methyltransferase)
- ACKR4 (atypical chemokine receptor 4)
- PRKAR1A (protein kinase cAMP-dependent type I regulatory subunit alpha)
- ASAP3 (ArfGAP with SH3 domain, ankyrin repeat and PH domain 3)
- ATF7IP (activating transcription factor 7 interacting protein)
- HESX1 (HESX homeobox 1)
- ZNF79 (zinc finger protein 79)
- EIF1AX (eukaryotic translation initiation factor 1A X-linked)
- NMT1 (N-myristoyltransferase 1)
- DNAL4 (dynein axonemal light chain 4)
- ADCY2 (adenylate cyclase 2)
- ASGR2 (asialoglycoprotein receptor 2)
- EHD1 (EH domain containing 1)
- CHI3L1 (chitinase 3 like 1)
- ALPL (alkaline phosphatase, biomineralization associated)
- ZNHIT2 (zinc finger HIT-type containing 2)
- ZSCAN12 (zinc finger and SCAN domain containing 12)
- BCLAF1 (BCL2 associated transcription factor 1)
- EEF1G (eukaryotic translation elongation factor 1 gamma)
- ARFRP1 (ARF related protein 1)
- PSMD4 (proteasome 26S subunit ubiquitin receptor, non-ATPase 4)
- GOLPH3 (golgi phosphoprotein 3)
- CD24 (CD24 molecule)
- CD3G (CD3 gamma subunit of T-cell receptor complex)
- ACTB (actin beta)
- DEPDC5 (DEP domain containing 5, GATOR1 subcomplex subunit)
- DLEC1 (DLEC1 cilia and flagella associated protein)
- RMC1 (regulator of MON1-CCZ1)
- EIF2S2 (eukaryotic translation initiation factor 2 subunit beta)
- ADGRB1 (adhesion G protein-coupled receptor B1)
- ZNHIT6 (zinc finger HIT-type containing 6)
- BLNK (B cell linker)
- BTC (betacellulin)
- CPS1 (carbamoyl-phosphate synthase 1)
- ESS2 (ess-2 spliceosome associated protein)
- ATG3 (autophagy related 3)
- ABHD5 (abhydrolase domain containing 5, lysophosphatidic acid acyltransferase)
- SLC25A16 (solute carrier family 25 member 16)
- ANO10 (anoctamin 10)
- ZNF783 (zinc finger protein 783)
- ANK2 (ankyrin 2)
- BLOC1S1 (biogenesis of lysosomal organelles complex 1 subunit 1)
- DOCK5 (dedicator of cytokinesis 5)
- WDR26 (WD repeat domain 26)
- CALCB (calcitonin related polypeptide beta)
- ABCD1 (ATP binding cassette subfamily D member 1)
- ARPP19 (cAMP regulated phosphoprotein 19)
- C6orf62 (chromosome 6 open reading frame 62)
- DDR1 (discoidin domain receptor tyrosine kinase 1)
- ARHGAP25 (Rho GTPase activating protein 25)
- BAHD1 (bromo adjacent homology domain containing 1)
- BCAT1 (branched chain amino acid transaminase 1)
- ATP9B (ATPase phospholipid transporting 9B)
- CDH2 (cadherin 2)
- MRPL24 (mitochondrial ribosomal protein L24)
- LINC00588 (long independently transcribed non-coding RNA 588)
- BCL7A (BAF chromatin remodeling complex subunit BCL7A)
- CPS1-IT1 (CPS1 intronic transcript 1)
- GP2 (glycoprotein 2)
- REX1BD (required for excision 1-B domain containing)
- CACNB1 (calcium voltage-gated channel auxiliary subunit beta 1)
- BABAM2 (BRISC and BRCA1 A complex member 2)
- BMP2K (BMP2 inducible kinase)
